Organism: Homo sapiens
Source: Harmonizome dataset CMAP Signatures of Differentially Expressed Genes for Small Molecules
Set type: small molecule perturbation
Association: gene-small molecule associations by differential expression of gene following small molecule perturbation
Measurement: gene expression by microarray

Increased expression (100):
- ABHD2 (abhydrolase domain containing 2, acylglycerol lipase)
- ACAA2 (acetyl-CoA acyltransferase 2)
- AGFG2 (ArfGAP with FG repeats 2)
- AP4S1 (adaptor related protein complex 4 subunit sigma 1)
- APBB1 (amyloid beta precursor protein binding family B member 1)
- API5 (apoptosis inhibitor 5)
- ARHGEF4 (Rho guanine nucleotide exchange factor 4)
- ATP8B1 (ATPase phospholipid transporting 8B1)
- ATXN2L (ataxin 2 like)
- CA5A (carbonic anhydrase 5A)
- CD70 (CD70 molecule)
- CD79A (CD79a molecule)
- CEACAM1 (CEA cell adhesion molecule 1)
- CEACAM5 (CEA cell adhesion molecule 5)
- CORO1B (coronin 1B)
- CPSF1 (cleavage and polyadenylation specific factor 1)
- CYLC1 (cylicin 1)
- CYP46A1 (cytochrome P450 family 46 subfamily A member 1)
- DLK2 (delta like non-canonical Notch ligand 2)
- DOCK10 (dedicator of cytokinesis 10)
- DRC4 (dynein regulatory complex subunit 4)
- DTX3 (deltex E3 ubiquitin ligase 3)
- E2F5 (E2F transcription factor 5)
- ECE1 (endothelin converting enzyme 1)
- ESR2 (estrogen receptor 2)
- EYA3 (EYA transcriptional coactivator and phosphatase 3)
- FBLN1 (fibulin 1)
- FBXW10B (F-box and WD repeat domain containing 10B)
- FLOT1 (flotillin 1)
- FSTL4 (follistatin like 4)
- GK3 (glycerol kinase 3)
- GLG1 (golgi glycoprotein 1)
- GMIP (GEM interacting protein)
- GP2 (glycoprotein 2)
- GPR3 (G protein-coupled receptor 3)
- GTF2A1 (general transcription factor IIA subunit 1)
- GUCA1B (guanylate cyclase activator 1B)
- H1-3 (H1.3 linker histone, cluster member)
- H2AC4 (H2A clustered histone 4)
- HAPLN1 (hyaluronan and proteoglycan link protein 1)
- HIVEP3 (HIVEP zinc finger 3)
- HPX (hemopexin)
- HTR1B (5-hydroxytryptamine receptor 1B)
- IFFO1 (intermediate filament family orphan 1)
- IGHM (immunoglobulin heavy constant mu)
- KCNJ5 (potassium inwardly rectifying channel subfamily J member 5)
- KXD1 (KxDL motif containing 1)
- LDLRAP1 (low density lipoprotein receptor adaptor protein 1)
- MAB21L2 (mab-21 like 2)
- MAN1B1 (mannosidase alpha class 1B member 1)
- MAPK8 (mitogen-activated protein kinase 8)
- MAST2 (microtubule associated serine/threonine kinase 2)
- MOGAT2 (monoacylglycerol O-acyltransferase 2)
- MUC2 (mucin 2, oligomeric mucus/gel-forming)
- MXRA5 (matrix remodeling associated 5)
- NCR2 (natural cytotoxicity triggering receptor 2)
- NFAT5 (nuclear factor of activated T cells 5)
- NFKBIL1 (NFKB inhibitor like 1)
- NPY6RP (neuropeptide Y receptor Y6, pseudogene)
- NUDT11 (nudix hydrolase 11)
- OLFM1 (olfactomedin 1)
- PADI2 (peptidyl arginine deiminase 2)
- PAIP2B (poly(A) binding protein interacting protein 2B)
- PCYT1B (phosphate cytidylyltransferase 1B, choline)
- PDK2 (pyruvate dehydrogenase kinase 2)
- PDZD7 (PDZ domain containing 7)
- PECAM1 (platelet and endothelial cell adhesion molecule 1)
- PHF1 (PHD finger protein 1)
- PIP5K1A (phosphatidylinositol-4-phosphate 5-kinase type 1 alpha)
- PLCL2 (phospholipase C like 2)
- PMAIP1 (phorbol-12-myristate-13-acetate-induced protein 1)
- PMEL (premelanosome protein)
- PPP2R3A (protein phosphatase 2 regulatory subunit B''alpha)
- PRAMEF12 (PRAME family member 12)
- QTRT1 (queuine tRNA-ribosyltransferase catalytic subunit 1)
- RAP1GAP (RAP1 GTPase activating protein)
- RASL11B (RAS like family 11 member B)
- RASSF8 (Ras association domain family member 8)
- RBM5 (RNA binding motif protein 5)
- RCBTB1 (RCC1 and BTB domain containing protein 1)
- RNMT (RNA guanine-7 methyltransferase)
- RRP12 (ribosomal RNA processing 12 homolog)
- S100A1 (S100 calcium binding protein A1)
- SETD4 (SET domain containing 4)
- SGSH (N-sulfoglucosamine sulfohydrolase)
- SGSM3 (small G protein signaling modulator 3)
- SIRT3 (sirtuin 3)
- SLC22A7 (solute carrier family 22 member 7)
- SPART (spartin)
- TNK2 (tyrosine kinase non receptor 2)
- TOR1AIP1 (torsin 1A interacting protein 1)
- TRAPPC14 (trafficking protein particle complex subunit 14)
- TRIM5 (tripartite motif containing 5)
- TRPC1 (transient receptor potential cation channel subfamily C member 1)
- USP20 (ubiquitin specific peptidase 20)
- VAC14 (VAC14 component of PIKFYVE complex)
- WDR46 (WD repeat domain 46)
- WWOX (WW domain containing oxidoreductase)
- ZFHX3 (zinc finger homeobox 3)
- ZNF324 (zinc finger protein 324)

Decreased expression (96):
ALG12, ALPK1, ANXA2P1, APCS, ARHGDIB, ATXN8OS, AVPR1B, AXIN1, BCL7C, BRME1, C1orf159, CARTPT, CCR7, CD247, CD82, CDK3, CLEC4E, CLSPN, CLXN, COL5A3, COPZ2, COQ4, CPA3, CST2, CT55,
CXCL3, CYB5R2, CYBA, CYP20A1, DCC, DOK3, DSCAM, EFNA3, EPHX2, FAF1, FCGRT, FGL1, FLT3, FUZ, GJB1, GLRA2, GLS2, GP9, GSTCD, H4C11, HAO2, HCG9, IKZF4, IL18RAP, IL25,
ISLR, JAM2, KCNAB3, KCNK2, KDM5D, KHDRBS2, LGALS13, LINC01558, LRP3, LRRC32, MAGEC2, MYL1, MYOC, NCKAP1L, NIPAL2, NOTCH4, OLFML2B, OXT, PCDHB6, PECR, PODNL1, POLD4, PPBP, PPEF1, PPY2P,
PRKG2, PSG5, PTPN7, RCAN2, RLN1, RORC, S1PR1, SCRT1, SGTA, SLC66A3, SPON2, SREBF1, SSTR4, TBXT, TET3, TIMM50, TMEM151B, TRMT2A, TUT7, VSIG4, XYLT2

Set: celecoxib-482
